Gene list: CPC006 PC3 6H-pnu 74654-80.0
Species: Homo sapiens
Database: Enrichr library LINCS L1000 Chem Pert
Set type: genes differentially expressed after treatment with a drug or compound
Resource: https://clue.io/

Up-regulated or higher (60):
- PGRMC1 (progesterone receptor membrane component 1)
- NFATC3 (nuclear factor of activated T cells 3)
- CEP76 (centrosomal protein 76)
- AKAP8L (A-kinase anchoring protein 8 like)
- SLC27A3 (solute carrier family 27 member 3)
- EPOR (erythropoietin receptor)
- AURKA (aurora kinase A)
- MSX1 (msh homeobox 1)
- NALF2 (NALCN channel auxiliary factor 2)
- IGF2BP2 (insulin like growth factor 2 mRNA binding protein 2)
- S100A13 (S100 calcium binding protein A13)
- UBE2C (ubiquitin conjugating enzyme E2 C)
- ASPN (asporin)
- PTK2B (protein tyrosine kinase 2 beta)
- ANXA2P1 (annexin A2 pseudogene 1)
- CTNNAL1 (catenin alpha like 1)
- DHRS12 (dehydrogenase/reductase 12)
- ZSCAN12 (zinc finger and SCAN domain containing 12)
- CCL25 (C-C motif chemokine ligand 25)
- ZYX (zyxin)
- CDH3 (cadherin 3)
- JUN (Jun proto-oncogene, AP-1 transcription factor subunit)
- ACAA2 (acetyl-CoA acyltransferase 2)
- CBLL1 (Cbl proto-oncogene like 1)
- PAX4 (paired box 4)
- VAV3 (vav guanine nucleotide exchange factor 3)
- CDC42EP1 (CDC42 effector protein 1)
- DICER1 (dicer 1, ribonuclease III)
- BMP10 (bone morphogenetic protein 10)
- CD33 (CD33 molecule)
- ADCY2 (adenylate cyclase 2)
- MAIP1 (matrix AAA peptidase interacting protein 1)
- BCAP29 (B cell receptor associated protein 29)
- PLCE1 (phospholipase C epsilon 1)
- GNAI3 (G protein subunit alpha i3)
- DMTN (dematin actin binding protein)
- CPD (carboxypeptidase D)
- ASRGL1 (asparaginase and isoaspartyl peptidase 1)
- FBXL12 (F-box and leucine rich repeat protein 12)
- APBB2 (amyloid beta precursor protein binding family B member 2)
- ZNHIT2 (zinc finger HIT-type containing 2)
- ZNHIT6 (zinc finger HIT-type containing 6)
- CALY (calcyon neuron specific vesicular protein)
- DDX52 (DExD-box helicase 52)
- ANXA2P2 (annexin A2 pseudogene 2)
- KRT12 (keratin 12)
- CA3 (carbonic anhydrase 3)
- AP3S2 (adaptor related protein complex 3 subunit sigma 2)
- SMNDC1 (survival motor neuron domain containing 1)
- ATP9A (ATPase phospholipid transporting 9A)
- NPHP4 (nephrocystin 4)
- HSD17B11 (hydroxysteroid 17-beta dehydrogenase 11)
- ABCA4 (ATP binding cassette subfamily A member 4)
- CAPRIN1 (cell cycle associated protein 1)
- ARIH1 (ariadne RBR E3 ubiquitin protein ligase 1)
- CCND1 (cyclin D1)
- COL8A2 (collagen type VIII alpha 2 chain)
- ADH5 (alcohol dehydrogenase 5 (class III), chi polypeptide)
- TBC1D31 (TBC1 domain family member 31)
- FLJ42627 (uncharacterized LOC645644)

Down-regulated or lower (36):
- NCK2 (NCK adaptor protein 2)
- NPRL3 (NPR3 like, GATOR1 complex subunit)
- RNMT (RNA guanine-7 methyltransferase)
- CDK16 (cyclin dependent kinase 16)
- IFI44L (interferon induced protein 44 like)
- C3 (complement C3)
- EPS8L2 (EPS8 signaling adaptor L2)
- DNAJC1 (DnaJ heat shock protein family (Hsp40) member C1)
- LPGAT1 (lysophosphatidylglycerol acyltransferase 1)
- PGRMC1 (progesterone receptor membrane component 1)
- SNTB2 (syntrophin beta 2)
- CNOT4 (CCR4-NOT transcription complex subunit 4)
- CHRNA3 (cholinergic receptor nicotinic alpha 3 subunit)
- CADM4 (cell adhesion molecule 4)
- DSG2 (desmoglein 2)
- CNOT8 (CCR4-NOT transcription complex subunit 8)
- NUS1P3 (NUS1 pseudogene 3)
- ANKRA2 (ankyrin repeat family A member 2)
- HCG4B (HLA complex group 4B)
- BMP7 (bone morphogenetic protein 7)
- CCL8 (C-C motif chemokine ligand 8)
- NAXD (NAD(P)HX dehydratase)
- CNOT3 (CCR4-NOT transcription complex subunit 3)
- BATF (basic leucine zipper ATF-like transcription factor)
- CIAPIN1 (cytokine induced apoptosis inhibitor 1)
- P4HA2 (prolyl 4-hydroxylase subunit alpha 2)
- DDX3X (DEAD-box helicase 3 X-linked)
- BDH2 (3-hydroxybutyrate dehydrogenase 2)
- ANO10 (anoctamin 10)
- RECK (reversion inducing cysteine rich protein with kazal motifs)
- PLPP1 (phospholipid phosphatase 1)
- MAPKAPK2 (MAPK activated protein kinase 2)
- COL18A1 (collagen type XVIII alpha 1 chain)
- FKBP14 (FKBP prolyl isomerase 14)
- PPWD1 (peptidylprolyl isomerase domain and WD repeat containing 1)
- GPX1 (glutathione peroxidase 1)
